Organism: Homo sapiens
Source: Harmonizome dataset LINCS L1000 CMAP CRISPR Knockout Consensus Signatures
Set type: gene perturbation
Association: gene-gene associations by differential expression of gene A following perturbation of gene B
Measurement: gene expression by L1000 assay

Increased expression (250):
KIF20A, CHKB, SIRT3, RUFY3, SUB1, ZW10, PRKCA, NELL2, GRIA2, MATN2, MPPED2, CENPE, PRKDC, CD320, LMNB2, HOXB2, ITM2A, PUF60, LSM5, PTCH1, CDC20, GABBR1, PCNA, NOVA1, POLE2,
FASN, GAL, MSX1, TNC, SPON1, SCD5, ICMT, ACTC1, SCRG1, FOXM1, EEF1A2, NCAPD3, SRC, BOP1, CLEC11A, NCAM1, EFNA5, HMGB1, CYTL1, LMNB1, PLK1, PXDN, RTN1, ADISSP, TSPAN7,
TMEM158, S100B, PBX1, MTMR11, SCGB1D2, PDLIM3, NNMT, YWHAB, AKAP7, ANXA6, LGALS1, SELENOP, NLGN4X, NES, BNIP3, SLC2A4RG, MEX3D, LSM7, SMTN, CD200, RTN2, GAS1, NUDT11, SLC39A6, PCCB,
CDKN2C, RNH1, TMSB15A, PRC1, LRIG1, FGF9, FCER1G, NME4, HMGB2, PAFAH1B1, HOXB5, H2AX, EGLN3, SCRIB, CBX5, NPTX2, KCNMB1, CPSF1, PNMA1, PLOD2, SERPINB9, TGM2, CD151, TBL1X, CPE,
SLC24A3, ARMCX3, RUBCNL, PIMREG, STUB1, TCTN2, GABRE, CBS, RNASE2, TTC3, ANP32A, HNRNPH1, WT1, NIPSNAP2, SKIC8, SACS, CHD7, TMEM109, VAMP1, CCNB1, SOX11, OIP5, DKFZP586I1420, ACTN1, ID1,
UGT2B17, ALOX5AP, RPA1, OLFM1, HNRNPA3, SDC3, MAN2A1, KCNN4, BUB1B, TIMP1, TRIP13, ACACA, GPM6A, TSPAN6, MTARC1, CLC, CP, ADGRL1, PIAS3, MICU2, PPA2, CDC42EP4, CYC1, HMMR, ESR1,
U2AF1, TRRAP, ELP1, HOXA11, FANCL, SYNE2, PRKCB, DPYSL3, CHI3L1, CRMP1, ADGRL3, BTBD3, ARL6IP4, MCM5, JADE2, STON1, PRKACA, SRGN, OLFM4, CEP55, DLGAP5, NMB, CLIP3, ASPM, TIMELESS,
LPP, GOLM1, CELSR1, MLEC, FUBP1, GTSE1, P3H2, RAB6B, GINS1, PSRC1, TCF4, IGSF1, EPHB3, EFNB3, SLC26A2, OPHN1, EIF4G1, FERMT2, GTF3A, TRIM9, PDLIM7, SATB2, DIXDC1, ZNF835, PRIM1,
P4HB, EMP3, SALL2, GYG2, CD93, TIMP3, GSAP, MCM6, BIRC5, SNRPA, DHFR, PTP4A3, TYROBP, ASPH, EHD2, MAGEF1, ASRGL1, STX1A, PMF1, MCM3, ZNF532, PTGER3, NAP1L3, PPP1CC, TMEM106C,
LAMP5, HOXB6, POTEKP, PLS1, SRM, FBN2, TK1, PRUNE2, PWP1, THYN1, PCLAF, SPDL1, IPO5, SRSF6, TFF3, PCNT, NLGN1, KIF18B, IGFBP5, DPP6, NCAPD2, ATN1, BUB1, TARDBP, MS4A3

Decreased expression (247):
HSPA1A IFI27 CDKN1A GPNMB RRAGD IFI6 RNF167 ISG15 ATF3 MX1 ACP5 SAT1 LAMP3 MAL S100A14 TACSTD2 CHAC1 S100A7 IFI44L S100A8 VAMP8 PERP CXCL8 CD52 IFIT1
IFI44 IL1RN P4HA2 CD59 SERPINB2 CEACAM6 F2RL1 KRT5 GADD45A KLHL24 RAB11FIP1 TSPAN8 H2BC5 EIF5A GPR137B CXCL1 CHIC2 CSTA LCN2 YPEL5 IFIH1 HSPA6 MMP1 ECM1 EPCAM
TFPI2 FOSB GREM1 TNIP1 NEU1 MICB S100A9 LY96 VNN1 EGR1 MCUR1 TUBB2A MVP CRISP3 SLC1A1 CYB5R1 DNAJB1 PPP1R15A HMOX1 SPINT1 UBASH3A KRT15 TRIM22 IL13RA2 SLC31A1
TLR4 HERC5 TJP2 H2BC12 IFIT3 QPRT TSPYL5 MAGEA3 ISG20 KCNJ15 OAS2 RALA THBS2 FOXC1 ANGPT1 TIMP2 SMURF2 ATP6V1E1 TIPARP INHBA PSAP C21orf91 CXCL2 CITED2 IL1R1
SDC1 MGAM SERPINA3 CTSS DUOX1 MOSPD1 NEAT1 DNAJA1 CYP4B1 ADH1B KRT14 TPPP3 MAN1A1 PARP12 ATP6V1G1 UPP1 DSP DDIT3 TGFA ZNF165 GUCY1A1 CEBPG HSPH1 AREG FXYD3
IL1R2 MYO1B NEBL CDH1 TNFAIP3 PXDC1 AHR H2AC6 GOLT1B KLF2 FOSL2 GRN CTBS ADAMTS1 SGK1 NIBAN1 FXR1 S100P SELE ALDH2 CES1 BBX GULP1 RSAD2 RABGAP1L
SAMD9 RRAD ATP6V1F ALDH3B1 OSBPL9 BEX4 RAP1GAP2 IFT20 UQCRH PDK4 SLC38A2 LPIN1 DIO1 RFTN1 BIRC3 PSMF1 SNAI2 RTCA DCN STC1 MINK1 SWAP70 BAMBI RHOBTB1 ZNF394
RSL1D1 SPINT2 HSPA8 MMP3 KIF1C RIGI TBC1D8 CYP1B1 GEMIN6 BIRC2 ZDHHC11 H2AC8 SH3BP4 TFPI DUSP10 PMAIP1 OAS1 NR1D2 KLF5 PIK3C3 CYP27B1 IDS OSR2 AKAP12 ABHD5
CCP110 KLF4 ROBO1 SMPDL3A PLBD1 CRNN RBM47 MX2 KL USP18 COG7 HTR2B TM9SF2 H1-2 AKR1C2 KRT6A CMAHP SQSTM1 FOS MSMO1 AQP3 KLF9 KRT13 EPAS1 PLPP3
CLEC2B HSPA2 KLF6 HTATIP2 SP100 MYO5A PPL TRIM38 MIR22HG HERC6 STOM IL1B CAB39 ST6GALNAC2 SPR AMDHD2 CGGBP1 GP1BB BCL2A1 UBFD1 ADIRF CRCT1

Set: MAP3K8
mitogen-activated protein kinase kinase kinase 8. This gene is an oncogene that encodes a member of the serine/threonine protein kinase family. The encoded protein localizes to the cytoplasm and can activate both the MAP kinase and JNK kinase pathways. This protein was shown to activate IkappaB kinases, and thus induce the nuclear production of NF-kappaB. This protein was also found to promote the production of TNF-alpha and IL-2 during T lymphocyte activation. This gene may also utilize a downstream in-frame translation start codon, and thus produce an isoform containing a shorter N-terminus. The shorter isoform has been shown to display weaker transforming activity. Alternate splicing results in multiple transcript variants that encode the same protein. [provided by RefSeq, Sep 2011] (NCBI Entrez Gene Database, 1326)
Link: https://ncbi.nlm.nih.gov/gene/1326
